# Bis(2-Ethylhexyl)Phthalate-1000 mg/kg in Corn Oil-Rat-Liver-5d

Organism: Rattus norvegicus
Source: Enrichr library DrugMatrix
Set type: genes differentially expressed in rat or human cells and tissues after a compound
Resource: https://ntp.niehs.nih.gov/drugmatrix/

Up-regulated or higher (314):
Abcb11, Acaa1b, Acaa2, Acadl, Acads, Acadvl, Acat1, Adh1c, Adipor2, Agt, Ahcy, Akr1a1, Alad, Ang, Anpep, Ap2m1, Apoc1, Apoe, Arpin, Asb8, Asgr1, Atp1b1, Atp5f1a, Atp5mf, Atp5po,
Azgp1, Babam2, Bckdhb, Bola1, Bri3, Bsg, C13h1orf115, C1qa, C1qb, C1qc, C5h1orf50, C5l1, C9, Carhsp1, Cbs, Cdip1, Chkb, Cib2, Cideb, Cisd3, Cldn3, Clic2, Clk4, Clpp, Clu,
Clybl, Col18a1, Comtd1, Cope, Cops4, Cops6, Copz1, Cox14, Cox19, Cox7b, Cpn1, Cpt1a, Cpt2, Cr1l, Crat, Csad, Ctdsp1, Ctsf, Cxcl9, Cyp17a1, Cyp2a2, Cyp2c6, Cyp2j3, Cyp3a18, D2hgdh,
Dcxr, Ddx24, Decr1, Depp1, Dhrs1, Dhrs11, Diaph1, Dnajc15, Dnpep, Echdc2, Eef2, Ehhadh, Eif4ebp1, Eif5, Emc10, Enc1, Ephx2, Exosc4, Exosc5, F10, Fabp1, Fads2, Fbxo9, Fbxw5, Fcgrt,
Fcna, Fuca1, G6pc1, Gadd45gip1, Gars1, Gck, Gckr, Glul, Glyatl2, Gmppa, Gnmt, Gpat4, Grhpr, Gstt1, Gstt3, Haao, Hacl1, Hadh, Hexa, Hp, Hrg, HSD3B, Hsd3b7, Inmt, Ip6k1,
Isca2, Itih3, Itpa, Kctd6, Khk, Klf9, Lamp1, Lamtor4, Ldha, Ldhal1, Ldhd, Lhpp, LOC302085, LOC364802, Lrrc42, Lypla2, Macrod1, Map2k5, Masp2, Mat1a, Mbd3, Mcrip2, Mecr, Med1, Med25,
Mgll, Mlycd, Mpst, Mrpl14, Mrpl15, Mrpl16, Mrpl28, Mrpl30, Mrpl52, Mrpl9, Mrps12, Mrps16, Mrps23, Mrps24, Mrps25, Mrps33, Mrps7, Msrb1, Mst1, Mtarc2, Mterf4, Mvk, Napa, Naxd, Naxe,
Ndufa3, Ndufa5, Ndufb7, Ndufb8, Ndufs7, Nedd8, Nit1, Nme2, Nme3, Nr0b2, Nr1h4, Nrbp2, Ntmt1, Nubp1, Oplah, Os9, Oxa1l, Park7, Paxx, Pbld1, Pccb, Pdlim1, Pemt, Pex11a, Pfdn1,
Pfkfb1, Pgam1, Pgap2, Pgls, Pitpnb, Pkig, Plbd2, Plpp3, Pmpca, Pmvk, Pnpla2, Pc, Pop5, Ppdpf, Ppp1r3c, Proc, Prodh2, Psma6, Psmb10, Psmb7, Psmc4, Psmd2, Psmd3, Psmd4, Psme1,
Pts, Pttg1ip, Pxmp4, Rab17, Rack1, Rbis, Rdh16, Retsat, Rex1bd, Rfc1, RGD1561181, RGD1564906, RGD1565157, Rpl10, Rpl12, Rpl29, Rpl32, Rps10, Rps15, Rps19, Rps5, S100a16, Samm50, Sar1b, Sars1,
Sdc2, Sdhb, Selenbp1, Serpina11, Serpina3c, Serpina3m, Serpina3n, Serping1, Slc22a18, Slc22a7, Slc25a25, Slc25a30, Slc39a4, Son, Sparc, Spp2, Ssc4d, St3gal6, Stard10, Stmp1, Stt3b, Sult1a1, Sumo3, Tcea3, Tgm2,
Thap3, Timm10b, Timm13, Tmed9, Tmem14c, Tmem150a, Tmem176a, Tmem205, Tmem256, Tmem53, Tmem97, Tprg1l, Tpt1, Trappc1, Trappc6a, Tsku, Tst, Ttc1, Ttn, Txndc15, Tyrobp, Ube2l6, Ubl4a, Upb1, Uqcc2,
Uqcrh, Urah, Urod, Use1, Usp3, Vdac2, Vnn1, Vtn, Wbp1l, Wdr83os, Wfdc2, Xylb, Yipf1, Ywhag

Down-regulated or lower (286):
Tmed7, Rarres2, S100a9, Rpsa, Psma1, Sult2a1, Pnp, Pcbp1, Cmbl, Pdia3, Txn1, Cul3, Ugdh, Fam162a, Igfbp3, Fndc3a, Smim14, Sptbn1, Gnpnat1, Tram1, Ugp2, Plg, Apcs, Cyp51, Fgb,
Akr1c14, Spcs3, Echs1, Txndc12, Serpind1, Cept1, Pgk1, Bkgd, Dgat2, Aldh6a1, Nptxr, Tm9sf2, C17h6orf62-ps1, Gdi2, Abi1, UGT1A6, Dstn, Copa, Ghdc, Gspt1, Acox2, G0s2, Nedd4, Pdia4, Cyp2c22,
Ebpl, P4hb, Pgrmc1, Rps3a, Ccdc47, Akr1d1, Gk, Creld2, C4bpa, Selenow, Dnaja2, Osgin1, Cpb2, Cyp2c11, Slco2b1, Slc2a2, Bet1, Apoa2, Phb2, Msmo1, Hprt1, Cpeb4, Tfrc, Cth, Acsl4,
Apoa5, Hnrnpk, Acox1, Ugt2b15, Npm1, Ythdf3, Acly, Rheb, Kdelr2, Pon2, Hadhb, Kmo, Psmb4, Ebp, Sec23b, Ephx1, Pah, Eif2s1, Cdh1, Hmga2, Pklr, Atp5mc2, Aadac, Cp, Nsdhl,
Cfi, Sc5d, Rbm39, Npc2, Prkd3, Eif2s2, Prdx1, Ctsc, Rida, Itm2c, Ftcd, Psma4, Churc1, Rps11, Nqo1, Gadd45a, Cycs, Cdc50a, SULT1C1, Hmgn1, Shmt2, Stac3, Fth1, Marchf6, Pecr,
Ppif, Tmem126a, Cyp1a2, Mgst1, Vps29, Srsf11, Hspa5, Snw1, Agxt2, Asic3, Sdcbp, Dhtkd1, Mcee, Ube2b, Amacr, Vps51, Uba2, Srd5a1, Hspa8, Alb, Fmo5, Auh, Grpel1, Baat, Cyp3a23-3a1,
Myh9, Acy1, Ca3, Ubl3, Uox, Hmgb1, Hspb8, Cyb5a, Ccl6, Cisd1, Hsd17b6, Sec22b, Cmpk1, Fbp1, Slc27a2, Gstm1, Gsta3, Suclg1, Slc10a1, Kynu, Serp1, Mtarc1, Rpl23, Sdhd, Sult1e1, Lcat,
Comt, Pgap6, Atp5mc1, Ier2, Rnls, Sypl1, Fads1, Selenof, Aadat, LOC685548, Dpyd, Rnf5, Gbe1, Prodh1, Mrpl53, Serf2, Il1rap, Lamp2, Hspe1, Rpl6, Tmed2, Eif4a1, Ipo7, Srsf5, Gclc,
Tars1, Mgmt, Atp5pb, Timm23, Cxcl1, Mrps5, Fasn, C4bpb, LOC120102456, Slco1a1, Bzw1, Uso1, Apoa1, Ces1c, Adi1, Mtch2, Rps20, Calm2, Rcl1, Otc, Cavin3, Cd302, Bcap31, Fabp2, Alcam,
Ece1, Manf, Tsc22d1, Psma5, Sccpdh, Rps6, Mal2, Dio1, Maob, Zfp36l1, RGD1565889, Adss2, Cyp2e1, Cstb, Trappc13, Scp2, Perp, Tm4sf4, Cdo1, LOC120101643, Pxmp2, Btf3, Prg2, Sod2, Insig2,
Cdc42, Prdx4, Mrfap1, Slc19a2, Csrp1, Pabir1, Psmd5, Selenop, Vegfa, Orm1, Hao2, Tln2, Pck1, Cxcl12, Tat, Sec11a, Aldh3a2, Ppp1cc, A2m, Eef1b2, Rab5if, Cd1d1, Tcp1, Ppa1, Pon1,
Mpc1, Creg1, Nfe2l2, Canx, Tspan12, Ssr3, Qprt, C3, Plac8, Tacr1
